# CPC011 PC3 24H-cytarabine-10.0

Organism: Homo sapiens
Source: Enrichr library LINCS L1000 Chem Pert
Set type: genes differentially expressed after treatment with a drug or compound
Resource: https://clue.io/

Up-regulated or higher (45):
- ABHD2 (abhydrolase domain containing 2, acylglycerol lipase)
- ACKR4 (atypical chemokine receptor 4)
- ADH5 (alcohol dehydrogenase 5 (class III), chi polypeptide)
- AKR1C2 (aldo-keto reductase family 1 member C2)
- ALDH3A2 (aldehyde dehydrogenase 3 family member A2)
- AP2S1 (adaptor related protein complex 2 subunit sigma 1)
- APOA1 (apolipoprotein A1)
- APOE (apolipoprotein E)
- ATF1 (activating transcription factor 1)
- AURKA (aurora kinase A)
- CALCRL (calcitonin receptor like receptor)
- CCR9 (C-C motif chemokine receptor 9)
- CENPS (centromere protein S)
- CLDN7 (claudin 7)
- COPS8 (COP9 signalosome subunit 8)
- CRTC3 (CREB regulated transcription coactivator 3)
- CRY2 (cryptochrome circadian regulator 2)
- CTNNA1 (catenin alpha 1)
- DDX28 (DEAD-box helicase 28)
- DYRK1B (dual specificity tyrosine phosphorylation regulated kinase 1B)
- EHD1 (EH domain containing 1)
- FMO2 (flavin containing dimethylaniline monoxygenase 2)
- GDI2 (GDP dissociation inhibitor 2)
- GNAT1 (G protein subunit alpha transducin 1)
- GRM5 (glutamate metabotropic receptor 5)
- GUF1 (GTP binding elongation factor GUF1)
- HNRNPH3 (heterogeneous nuclear ribonucleoprotein H3)
- IQCH (IQ motif containing H)
- KRT5 (keratin 5)
- NOS3 (nitric oxide synthase 3)
- NPAS2 (neuronal PAS domain protein 2)
- NR0B1 (nuclear receptor subfamily 0 group B member 1)
- NR0B2 (nuclear receptor subfamily 0 group B member 2)
- P2RY2 (purinergic receptor P2Y2)
- PPIB (peptidylprolyl isomerase B)
- PPIC (peptidylprolyl isomerase C)
- PTPRJ (protein tyrosine phosphatase receptor type J)
- RBCK1 (RANBP2-type and C3HC4-type zinc finger containing 1)
- REX1BD (required for excision 1-B domain containing)
- TM9SF1 (transmembrane 9 superfamily member 1)
- UBE2J1 (ubiquitin conjugating enzyme E2 J1)
- WDR7 (WD repeat domain 7)
- YRDC (yrdC N6-threonylcarbamoyltransferase domain containing)
- ZWILCH (zwilch kinetochore protein)
- ZWINT (ZW10 interacting kinetochore protein)

Down-regulated or lower (23):
- CTSE (cathepsin E)
- TERF2IP (TERF2 interacting protein)
- BABAM2 (BRISC and BRCA1 A complex member 2)
- BAD (BCL2 associated agonist of cell death)
- HROB (homologous recombination factor with OB-fold)
- TSPAN4 (tetraspanin 4)
- CAPRIN1 (cell cycle associated protein 1)
- CAPNS1 (calpain small subunit 1)
- CD84 (CD84 molecule)
- NPRL2 (NPR2 like, GATOR1 complex subunit)
- ENOPH1 (enolase-phosphatase 1)
- RFC2 (replication factor C subunit 2)
- RAI14 (retinoic acid induced 14)
- HNRNPH2 (heterogeneous nuclear ribonucleoprotein H2)
- RUVBL1 (RuvB like AAA ATPase 1)
- OXCT1 (3-oxoacid CoA-transferase 1)
- P4HA2 (prolyl 4-hydroxylase subunit alpha 2)
- KIF14 (kinesin family member 14)
- RPN1 (ribophorin I)
- FBXL6 (F-box and leucine rich repeat protein 6)
- NIPSNAP1 (nipsnap homolog 1)
- C2CD2 (C2 calcium dependent domain containing 2)
- BBIP1 (BBSome interacting protein 1)
